Set: Digitoxin_CHP-212
Species: Homo sapiens
Database: Harmonizome dataset Tahoe Therapeutics Tahoe 100M Perturbation Atlas
Description: Digitoxin perturbation in CHP-212 cell line (Tahoe Therapeutics)
Set type: drug perturbation
Association: gene-drug perturbation associations by differential expression of gene following drug perturbation
Measurement: gene expression by RNA-seq

Increased expression (100):
- DDX1 (DEAD-box helicase 1)
- HSP90AA1 (heat shock protein 90 alpha family class A member 1)
- KDM3A (lysine demethylase 3A)
- HSP90AB1 (heat shock protein 90 alpha family class B member 1)
- EXT1 (exostosin glycosyltransferase 1)
- PKM (pyruvate kinase M1/2)
- HELZ (helicase with zinc finger)
- HSPH1 (heat shock protein family H (Hsp110) member 1)
- WDR45B (WD repeat domain 45B)
- PLAT (plasminogen activator, tissue type)
- HNRNPU (heterogeneous nuclear ribonucleoprotein U)
- ARID4B (AT-rich interaction domain 4B)
- PTMA (prothymosin alpha)
- ASH1L (ASH1 like histone lysine methyltransferase)
- DSCAM (DS cell adhesion molecule)
- TOP2A (DNA topoisomerase II alpha)
- ENAH (ENAH actin regulator)
- VIM (vimentin)
- MED13 (mediator complex subunit 13)
- MYCN (MYCN proto-oncogene, bHLH transcription factor)
- RBPJ (recombination signal binding protein for immunoglobulin kappa J region)
- GPBP1 (GC-rich promoter binding protein 1)
- ACSL3 (acyl-CoA synthetase long chain family member 3)
- FNDC3B (fibronectin type III domain containing 3B)
- FAM13A (family with sequence similarity 13 member A)
- CNOT1 (CCR4-NOT transcription complex subunit 1)
- RNF145 (ring finger protein 145)
- QKI (QKI, KH domain containing RNA binding)
- LUC7L3 (LUC7 like 3 pre-mRNA splicing factor)
- RPL37A (ribosomal protein L37a)
- EIF3A (eukaryotic translation initiation factor 3 subunit A)
- KDM2A (lysine demethylase 2A)
- DHX9 (DExH-box helicase 9)
- EEF2 (eukaryotic translation elongation factor 2)
- TOP1 (DNA topoisomerase I)
- DIAPH1 (diaphanous related formin 1)
- HNRNPA2B1 (heterogeneous nuclear ribonucleoprotein A2/B1)
- BIRC6 (baculoviral IAP repeat containing 6)
- PRRC2C (proline rich coiled-coil 2C)
- TAF1D (TATA-box binding protein associated factor, RNA polymerase I subunit D)
- WAC (WW domain containing adaptor with coiled-coil)
- SETD5 (SET domain containing 5)
- UBC (ubiquitin C)
- NIPBL (NIPBL cohesin loading factor)
- NPEPPS (aminopeptidase puromycin sensitive)
- NPM1 (nucleophosmin 1)
- HSP90B1 (heat shock protein 90 beta family member 1)
- HIVEP2 (HIVEP zinc finger 2)
- EIF4A3 (eukaryotic translation initiation factor 4A3)
- KMT2C (lysine methyltransferase 2C)
- FDFT1 (farnesyl-diphosphate farnesyltransferase 1)
- SPAG9 (sperm associated antigen 9)
- APP (amyloid beta precursor protein)
- GBE1 (1,4-alpha-glucan branching enzyme 1)
- ARHGEF12 (Rho guanine nucleotide exchange factor 12)
- DTNA (dystrobrevin alpha)
- PABPC1 (poly(A) binding protein cytoplasmic 1)
- STC1 (stanniocalcin 1)
- COPA (coat protein complex I subunit alpha)
- MSMO1 (methylsterol monooxygenase 1)
- PICALM (phosphatidylinositol binding clathrin assembly protein)
- REV3L (REV3 like, DNA directed polymerase zeta catalytic subunit)
- SLC2A3 (solute carrier family 2 member 3)
- HSPA8 (heat shock protein family A (Hsp70) member 8)
- KPNA2 (karyopherin subunit alpha 2)
- PCBP2 (poly(rC) binding protein 2)
- SQSTM1 (sequestosome 1)
- ZSWIM6 (zinc finger SWIM-type containing 6)
- DDIT4 (DNA damage inducible transcript 4)
- LCORL (ligand dependent nuclear receptor corepressor like)
- PTGES3 (prostaglandin E synthase 3)
- BCLAF1 (BCL2 associated transcription factor 1)
- DYRK1A (dual specificity tyrosine phosphorylation regulated kinase 1A)
- SRSF1 (serine and arginine rich splicing factor 1)
- SIK3 (SIK family kinase 3)
- NDRG1 (N-myc downstream regulated 1)
- ENO1 (enolase 1)
- PCM1 (pericentriolar material 1)
- USP34 (ubiquitin specific peptidase 34)
- KIF5B (kinesin family member 5B)
- HNRNPDL (heterogeneous nuclear ribonucleoprotein D like)
- PLEKHA5 (pleckstrin homology domain containing A5)
- PHIP (PHIP subunit of CUL4-Ring ligase complex)
- ARL6IP1 (ARL6 interacting reticulophagy regulator 1)
- CDH2 (cadherin 2)
- MYH9 (myosin heavy chain 9)
- CUL3 (cullin 3)
- BRWD1 (bromodomain and WD repeat domain containing 1)
- GATAD2B (GATA zinc finger domain containing 2B)
- CTDSPL2 (CTD small phosphatase like 2)
- UBR5 (ubiquitin protein ligase E3 component n-recognin 5)
- CENPF (centromere protein F)
- TPR (translocated promoter region, nuclear basket protein)
- EIF4A1 (eukaryotic translation initiation factor 4A1)
- HNRNPH1 (heterogeneous nuclear ribonucleoprotein H1)
- FXR1 (FMR1 autosomal homolog 1)
- TLK2 (tousled like kinase 2)
- EEF1G (eukaryotic translation elongation factor 1 gamma)
- LAMC1 (laminin subunit gamma 1)
- MCL1 (MCL1 apoptosis regulator, BCL2 family member)

Decreased expression (100):
SYT1, PTPRD, MEIS2, CDH10, IGF2, LSAMP, NALF1, LGR5, RNF213, FMN1, NCAM2, TAS2R14, LINGO2, STAT1, NREP, TPST1, ZNF804A, SMYD3, LIMCH1, FHIT, FRMD4A, HAS2, UNC5C, LRBA, MDM2,
BPTF, TBC1D22A, HSPA5, AKAP12, MGAT5, DNAH14, RBMS3, RIGI, RPL38, SCN9A, RALYL, PRSS12, SOX5, IGF2R, PSD3, RPLP0, ANGPT1, AOPEP, ATF6, AP3B1, AUTS2, TNFRSF19, TBCK, UBE2Z, IMMP2L,
PCCA, MBD5, PARP14, DLC1, RAD51B, FN1, RAB30, PCNX4, ANKS1B, RUNX1T1, MAGI2, TENM1, EXOC4, TTC3, MAPK10, GPHN, TMTC2, NRP1, NFKBIZ, ITPR2, SDK1, ZNF395, PLPP1, TRIB2, PPP3CB,
ARF1, CHD9, RNF150, EIF1, METTL16, YWHAZ, NFE2L2, WDPCP, FBXL20, CD55, SPIDR, SEPTIN2, GOLM2, FRMD6, CXCL8, BABAM2, DACH2, AGAP1, ZNFX1, VTI1A, TENM4, ZNF652, PRKD1, RPS24, DLG1
